CPC015 MCF7 6H-vorinostat-10.0
Homo sapiens, Enrichr library LINCS L1000 Chem Pert

Set type: genes differentially expressed after treatment with a drug or compound
Resource: https://clue.io/

Up-regulated or higher (60):
- PAGR1 (PAXIP1 associated glutamate rich protein 1)
- HMBS (hydroxymethylbilane synthase)
- DNAH3 (dynein axonemal heavy chain 3)
- CA12 (carbonic anhydrase 12)
- ASIP (agouti signaling protein)
- CTSS (cathepsin S)
- EPHA3 (EPH receptor A3)
- PLS1 (plastin 1)
- GTF2H3 (general transcription factor IIH subunit 3)
- CDKN2A (cyclin dependent kinase inhibitor 2A)
- ASGR2 (asialoglycoprotein receptor 2)
- GNAI3 (G protein subunit alpha i3)
- CRH (corticotropin releasing hormone)
- AKR1C2 (aldo-keto reductase family 1 member C2)
- ZNF91 (zinc finger protein 91)
- ABCC3 (ATP binding cassette subfamily C member 3)
- AMDHD2 (amidohydrolase domain containing 2)
- ARHGAP28 (Rho GTPase activating protein 28)
- DMTN (dematin actin binding protein)
- ZC3H7B (zinc finger CCCH-type containing 7B)
- ZNF586 (zinc finger protein 586)
- ASH1L (ASH1 like histone lysine methyltransferase)
- CYP2A7 (cytochrome P450 family 2 subfamily A member 7)
- DHRS12 (dehydrogenase/reductase 12)
- ARL4C (ARF like GTPase 4C)
- HMOX2 (heme oxygenase 2)
- CCNA1 (cyclin A1)
- CCDC144A (coiled-coil domain containing 144A)
- CACNA1D (calcium voltage-gated channel subunit alpha1 D)
- CFH (complement factor H)
- HERC6 (HECT and RLD domain containing E3 ubiquitin protein ligase family member 6)
- BAP1 (BRCA1 associated deubiquitinase 1)
- ABCA5 (ATP binding cassette subfamily A member 5)
- DNMT3L (DNA methyltransferase 3 like)
- CA5BP1 (carbonic anhydrase 5B pseudogene 1)
- BIRC2 (baculoviral IAP repeat containing 2)
- APOC4 (apolipoprotein C4)
- AKR1C3 (aldo-keto reductase family 1 member C3)
- CPNE6 (copine 6)
- MCOLN1 (mucolipin TRP cation channel 1)
- GADD45A (growth arrest and DNA damage inducible alpha)
- DSG2 (desmoglein 2)
- BRCA2 (BRCA2 DNA repair associated)
- CCKBR (cholecystokinin B receptor)
- CCNA2 (cyclin A2)
- APOE (apolipoprotein E)
- DPM2 (dolichyl-phosphate mannosyltransferase subunit 2, regulatory)
- C9orf40 (chromosome 9 open reading frame 40)
- GRN (granulin precursor)
- VWA7 (von Willebrand factor A domain containing 7)
- ARHGAP35 (Rho GTPase activating protein 35)
- CREBL2 (cAMP responsive element binding protein like 2)
- HSPH1 (heat shock protein family H (Hsp110) member 1)
- GATA3 (GATA binding protein 3)
- NOTCH1 (notch receptor 1)
- NAXD (NAD(P)HX dehydratase)
- DDX52 (DExD-box helicase 52)
- CDC20 (cell division cycle 20)
- ATPAF2 (ATP synthase mitochondrial F1 complex assembly factor 2)
- IGHM (immunoglobulin heavy constant mu)

Down-regulated or lower (34):
ALX3, AMELY, CYP2A7P1, DMAC2L, DTNA, EXOSC4, FBLN2, FBXO42, FOXM1, GNPAT, HAVCR1, HFE, HLA-DMA, HUNK, HUS1, IL12A, ITCH, KBTBD2, KCND3, KRT19P2, LINC01565, LOC100170939, METTL4, MYO10, NPAS2,
NRP1, PDE4DIP, PPID, PUS7L, RPAP1, TAF6, TRIO, TUBB6, YRDC
